Organism: Mus musculus
Source: Enrichr library TF Perturbations Followed by Expression
Set type: genes differentially expressed after knockdown, knockout, mutation or overexpression of the named gene
Resource: http://www.ncbi.nlm.nih.gov/geo/

Up-regulated or higher (330):
Znhit6, Cog3, Dmxl2, Ermp1, Homer1, Adgre1, Cetn3, Anxa4, Clec1b, Ufl1, Treml4, Plrg1, Fas, Copb1, Anxa5, Man2a1, Atm, Smc6, Psap, Ctse, Tbc1d19, Mctp1, Snx14, Arrdc3, Snx7,
Slc20a1, Ift70b, Npm1, Manba, L2hgdh, Rbl2, Iars1, Lgmn, Clp1, Cwc22, Mir22hg, Mat2b, Pcmtd2, Map3k8, Fnbp1l, Armcx1, Parl, Erap1, Ccn2, Kntc1, Alb, Zranb2, Clpx, Asnsd1, Fbxl5,
Slc12a9, Rb1cc1, Golga4, Slc67a2, Nsmaf, Hspa4l, Ranbp9, Arhgef3, Rev1, Mlf1, Ipp, Smpdl3a, Zc4h2, Lonrf1, Sppl2a, Slc28a2, Tph1, Rlf, Casp8, Gpat3, Igsf6, Slc16a3, Ino80c, Rnf146, Cenpe,
Il1rl1, Arf4, Il5, Apoe, Nifk, Rab33b, Abca2, Parpbp, Slc18a2, Cenph, Xrcc5, Snord47, Ibtk, Ascc3, Rraga, Acap2, Luc7l2, Abca13, Mmp8, Hibch, Trappc8, Pla2g4a, Tuft1, Appl2, Gucy1b1,
Tcf7l2, Hypk, Rabggtb, Serpine2, Ppp4r3b, Higd1a, Rhag, Swt1, Clk1, Ankrd37, Klhl2, Ndufs1, Timm21, Mix23, Zup1, Slc9b2, Slc38a6, Ufsp2, Plek, Tdp2, Shcbp1, Bhlhb9, Prg2, Echdc1, Bbs1,
Hsp90b1, Hectd1, Pla2g7, Gapdh, Abcg2, Zc3hav1l, Rbm48, Depdc1a, Prps1, Ngly1, Ahrr, Brix1, G3bp1, Abcc4, Haus1, Itfg1, Prkcq, Lsg1, Dnaaf4, Klhl23, Hmgb3, Lilrb4a, Setd3, GVINP1, Dipk1a,
Dpy19l4, Cul1, Slc25a46, Cd9, Maob, Filip1l, Fxr1, Cnep1r1, Samd9l, Nlrc3, Csf2rb, Cdk5rap1, Gcc2, Csnk1g3, Pus7, Nop58, Emc2, Slc25a16, Cdc7, Ly86, Fam199x, Serinc1, Clec5a, Ubxn2a, Dnttip2,
Rnase4, Rnd3, Ints6l, Lrrk2, Itgam, Pik3c3, Vbp1, Thap2, Mad2l1, Lgalsl, Tigd2, Nup153, Sec16b, Slc36a4, Ncoa2, Abr, Chuk, Ncapg, Adam9, Zwilch, Ankfy1, Dram2, Krcc1, Epc2, Padi4,
Serpinb2, Ube2q2, Pdia6, Nckap1, Msh6, Olfm4, Acot9, ADSS, Ifit2, Pex12, Adrb2, Katna1, Prom1, Casp4, Memo1, Dcaf12l1, Arhgap11a, Lrp4, Iqch, Lactb, Hnmt, Appl1, Bub1, Ly75, Aplnr,
Galk2, Zc3h14, Utp20, Hook1, Mtmr6, Tdrd7, Rnls, Atp8b4, Emb, Tardbp, Dcaf13, Rngtt, Pkm, Emp1, Il1r2, Mterf2, Bzw1, Capn2, Hnrnpm, Hat1, Nuf2, Neat1, Hmgn3, Atp1b3, Cxcl3,
Fam221a, Rbm38, Cxcl5, Zmym2, Tstd3, Etfa, Rnf145, Gem, Ltv1, Sp3, Gmps, Dmxl1, Acbd5, Cpa3, Sir2l1, Efr3a, Mgam, Sema4f, Slc30a5, Arel1, Slc35d3, Ankrd49, Tipin, Paxbp1, Ankrd28,
Pus10, Spp1, Stx18, Cfap97, Slc7a7, Atg10, Met, Pde5a, Smg1, Tjp1, Tbce, Prim1, Rprm, Micu2, Tug1, Smarca2, Lrif1, Cth, Trmt10b, Ttr, Ddx3y, P2ry13, C1qc, Hk2, Smn1,
Rars1, Psmd1, Slc40a1, Frmd4a, Ik, Ninl, Mmaa, Ddx50, Ireb2, Esco2, Ints2, Ifi211, Fbxl4, Poglut3, Alg11, Amd1, Stx12, Pdss1, Mcm8, Tcp1, Topbp1, Smc4, Zmym1, Il17ra, Phtf2,
Gbp7, Usp38, Pnn, Rap1b, Mtbp

Down-regulated or lower (85):
- Ptpn3 (protein tyrosine phosphatase, non-receptor type 3)
- Slc2a9 (solute carrier family 2 (facilitated glucose transporter), member 9)
- Tab3 (TGF-beta activated kinase 1/MAP3K7 binding protein 3)
- Arhgef38 (Rho guanine nucleotide exchange factor 38)
- Spred3 (sprouty-related EVH1 domain containing 3)
- Plek2 (pleckstrin 2)
- Gtf3c3 (general transcription factor IIIC, polypeptide 3)
- Bex2 (brain expressed X-linked 2)
- Klhl30 (kelch-like 30)
- Higd1c (HIG1 domain family, member 1C)
- Tnnc1 (troponin C, cardiac/slow skeletal)
- Bcl2l15 (BCLl2-like 15)
- Pls3 (plastin 3 (T-isoform))
- Grik4 (glutamate receptor, ionotropic, kainate 4)
- Rundc3b (RUN domain containing 3B)
- Tmsb15a (thymosin beta 15a)
- C4bp (complement component 4 binding protein)
- Gas2l2 (growth arrest-specific 2 like 2)
- Vgf (VGF nerve growth factor inducible)
- Rpl39l (ribosomal protein L39-like)
- Iqcf5 (IQ motif containing F5)
- Tagln (transgelin)
- Pla1a (phospholipase A1 member A)
- Pdia2 (protein disulfide isomerase associated 2)
- Ucn (urocortin)
- Pfkfb1 (6-phosphofructo-2-kinase/fructose-2,6-biphosphatase 1)
- Polr1g (RNA polymerase I subunit G)
- Espn (espin)
- Cyb561 (cytochrome b-561)
- Sybu (syntabulin (syntaxin-interacting))
- Tfap2d (transcription factor AP-2, delta)
- Gemin2 (gem nuclear organelle associated protein 2)
- Tusc1 (tumor suppressor candidate 1)
- Ahsp (alpha hemoglobin stabilizing protein)
- Procr (protein C receptor, endothelial)
- Itih4 (inter alpha-trypsin inhibitor, heavy chain 4)
- Ficd (FIC domain containing)
- Golga5 (golgin A5)
- Xpnpep3 (X-prolyl aminopeptidase 3, mitochondrial)
- Mmp11 (matrix metallopeptidase 11)
- Neurog2 (neurogenin 2)
- Zbtb12 (zinc finger and BTB domain containing 12)
- Glp1r (glucagon-like peptide 1 receptor)
- Tcfl5 (transcription factor-like 5 (basic helix-loop-helix))
- Zfp90 (zinc finger protein 90)
- Ppm1n (protein phosphatase, Mg2+/Mn2+ dependent, 1N (putative))
- Niban3 (niban apoptosis regulator 3)
- Poln (DNA polymerase N)
- Eno1 (enolase 1, alpha non-neuron)
- Tmbim1 (transmembrane BAX inhibitor motif containing 1)
- Mc5r (melanocortin 5 receptor)
- Golm2 (golgi membrane protein 2)
- Nkpd1 (NTPase, KAP family P-loop domain containing 1)
- Fosb (Fos B proto-oncogene, AP-1 transcription factor subunit)
- Fndc9 (fibronectin type III domain containing 9)
- Snx33 (sorting nexin 33)
- Sdsl (serine dehydratase-like)
- Spa17 (sperm autoantigenic protein 17)
- Aicda (activation-induced cytidine deaminase)
- Doc2a (double C2, alpha)
- Alad (aminolevulinate, delta-, dehydratase)
- Tekt1 (tektin 1)
- Rgcc (regulator of cell cycle)
- Hoxd4 (homeobox D4)
- Wnk4 (WNK lysine deficient protein kinase 4)
- Tex22 (testis expressed gene 22)
- Igf2bp1 (insulin-like growth factor 2 mRNA binding protein 1)
- Psors1c2 (psoriasis susceptibility 1 candidate 2 (human))
- Abcb4 (ATP-binding cassette, sub-family B member 4)
- Tnfrsf25 (tumor necrosis factor receptor superfamily, member 25)
- Klc3 (kinesin light chain 3)
- Ubl7 (ubiquitin-like 7 (bone marrow stromal cell-derived))
- Card6 (caspase recruitment domain family, member 6)
- Nkx6-2 (NK6 homeobox 2)
- Irx5 (Iroquois homeobox 5)
- Fgl1 (fibrinogen-like protein 1)
- Tmem14a (transmembrane protein 14A)
- Trim10 (tripartite motif-containing 10)
- Ptgdr (prostaglandin D receptor)
- Mcrip2 (MAPK regulated corepressor interacting protein 2)
- Mt4 (metallothionein 4)
- H4c11 (H4 clustered histone 11)
- Krt6b (keratin 6B)
- Col16a1 (collagen, type XVI, alpha 1)
- Sfn (stratifin)

Gene set: POU4F1 KO MOUSE GSE19997 CREEDSID GENE 2108
Study: GSE19997
